Organism: Homo sapiens
Source: CM4AI KOLF21J CRISPRi Gene Perturbation Atlas, Harmonizome

Up-regulated genes (226):
GPR50 ADAD2 S100A5 PRICKLE2 GDNF RXFP2 RPE65 PKD2L1 TBXT MYOZ2 LRRC43 ERICH6B SLC26A4 SLC7A4 TACR2 RIMKLB POU2AF1 INCA1 GPR183 TGM4 OR10A2 TMEM176B STARD6 LRRC25 OR52N4
NRGN EXOC1L RNF183 TXK NEUROG3 SRGN GRAPL BTNL9 TYROBP ANKRD40CL CIMIP2C TSSK6 TRPC5OS SPHKAP POF1B GCFC2 CD99L2 RRAD MOBP TM9SF2 PTPN14 BBIP1 PASD1 IZUMO1 ETV3L
SLC22A10 HAND2 FAM177B H3C3 STEEP1 CLEC6A HEATR9 CFAP92 PSAPL1 PODN CCDC198 GOLGA6A DNAJC5G RS1 CPB1 ELOA2 FAM171B POU2AF2 NCDN SPATA31H1 CSTL1 PROP1 KLHL41 TMEM89 TINAG
MLC1 NUTM2D PCP2 TNK1 PCMTD2 EREG SPAG8 FGFR2 UPK1B PRKX ZNF366 MSX1 PNMA6F NT5DC4 XPNPEP2 KLK15 GOLM1 EPHA6 B4GALNT1 CYP2A6 OR10A6 ACP4 COQ9 FRG2C RHCG
DOK7 AGXT2 GMCL2 TNFRSF13B RRAS2 NR1I3 CCDC166 SCNN1G CDKN2A CCDC47 AP3M2 OR52N5 HSPA1L LIMCH1 GRAP PNMA5 ART1 KRTAP10-7 ATOH1 KCNE1 IL27 OTOP2 TMEM272 TPRKB BCL10
COL25A1 TMOD4 TAS1R2 GNRH1 NREP MAPK8 HHATL NTN1 SLC39A12 RRBP1 IL9R TUBA4A PGM5 ZP1 P2RX2 SLC22A7 ACSL4 HLF PRB4 ZNF132 ZNF441 PTH2 FGFBP1 HIVEP3 PTBP1
COL22A1 OTUD7A TRPV6 ZNF560 C18orf63 ACOT12 FAM135B SLC2A5 PRSS55 CRYGS ITGBL1 GAL3ST2 SLC24A4 PPP1R3G ERICH4 TYRP1 BHMT2 ZNF486 PRR29 CHCHD4 FITM1 C17orf78 AGR2 GMFG LCN12
SLC6A4 IL22RA1 PCK1 CRB1 KBTBD3 KATNBL1 KRT15 ZNF593 ANKRD60 SPACA5 GPAT4 SIGLEC15 IL19 FAM9C COMMD3 EDC3 FABP9 CLEC20A PCDHA5 GBP2 LAMP3 BCL2L15 MID1IP1 VSIR MCPH1
PRSS51 ZNF280C LOC124909439 VMA22 KRTAP5-8 PDZRN3 GSTA2 NUP37 CRYGN CGB2 ECH1 NKX2-5 TPH1 PLAAT2 FGR AGTR1 LIPK GH1 HCRTR2 PCDHGA12 POMC LORICRIN CACNA1B APOD TECRL
KLRK1

Silenced gene: GPRC5B
